Organism: Mus musculus
Source: Enrichr library Drug Perturbations from GEO 2014
Set type: genes differentially expressed after treatment with a drug or compound
Resource: http://www.ncbi.nlm.nih.gov/geo/

Up-regulated or higher (1455):
Ndufb5, Rnf115, S100a1, Msantd4, Gpm6a, Rpl3, Lsm14a, Anapc5, Jade2, Slc2a13, Clpp, Dda1, Celf4, Atp5mf, Atp2b1, Fgfr1op2, Scg5, Minar2, Yy1, Septin5, Acta2, LOC100045148, Cisd3, Mllt11, Romo1,
Grk3, Coq5, Pebp1, Limd2, Lmtk2, Foxp1, Arhgap20, Naca, Rps17, Mxd4, Arl6ip4, Septin7, Myl12a, Cbx1, Denr, Rasgef1a, Galt, Clta, Vcl, Preb, Arpp21, Atp6v0a1, Glrx2, Fos, Gabra1,
Dus3l, Nol4, Ndufb9, Ndufv1, Ddx17, Lgi2, Acsl1, Sem1, Chtop, Smap1, Abhd17b, Rps16-ps2, Magee1, Gcsh, Pgm5, Mal2, Pa2g4, Atp5me, Cxcl12, Prepl, Taf9-ps, Cox6a1, LOC100503055, Coxfa4, Pde10a,
Fbxo2, Ptprn2, Snap47, Abhd17a, Tpi1, Rps28, Sub1, Cox6b1, Frmd6, Nat8l, Slc12a5, Ckb, Kdm1a, Ndfip1, Wasl, Marcksl1, Fgf13, Tmx1, Coro1a, Psma5, Pkp4, Rpl13a, Numb, Mtcl1, Atp5f1d,
Cycs, Armcx2, Ndufv3, Psmd4, Brd2, Shisa5, Snap25, Mark1, Pcdh9, Gm9905, Pabpn1, Dym, Phax, Nap1l1, Lix1l, Eftud2, Ppp2r1a, Kcnq5, Klhl23, Eef1b2, Ybx3, Hint1, Zrsr2-ps1, Fkbp1a, Stox2,
Txndc15, Rpl9, D5Ertd579e, Tprg1l, Degs1, Stx5a, Sorbs1, Tmed9, Osbpl1a, Ypel2, Higd1a, Purb, Cdh8, Coa5, Ppp2r5c, Dennd5a, Nrxn3, Pmpca, Rps3, Uba3, Eif4a1, Ptn, Extl2, Tmem14a, Jak1,
Nlk, Fam171b, Lamtor5, Cx3cl1, Hnrnph1, Klf9, Asph, Acvr1b, AI314180, Chchd2, Hnrnpab, Rps18-ps6, Lztr1, Snord22, Pdpk1, Sms, Prickle4, 6720407P12Rik, Crym, Aurkaip1, Ddrgk1, Kif1b, Pitpnb, AW209491, Gnaq,
H2az1, Bcap31, Nae1, Rpl37, Sacm1l, Tmem204, Itgav, Septin3, Fis1, Gas1, Cadm3, Rps14, Mir22hg, Snx5, Rap1b, Nsmf, Strn4, Cdk16, Rps2, Tspan33, Nupr1, Atp1a2, Dnajb1, Gpr155, Cryzl1,
Ppm1a, Syp, Ythdc1, Gnai1, Cyfip2, Pisd-ps1, Fkbp9, Atp6v0b, Hopx, Trim35, Zdhhc2, Slc24a3, Dnajc6, Actr3, Poldip2, Id3, Tspyl1, Cys1, Psenen, Dlgap2, H3f3b, Cct2, Ndrg3, Fem1b, Slc6a1,
Bhlhb9, Septin8, Noct, Cyrib, Cnot7, Rpl36al, Serpine2, Cpeb4, Clptm1l, Grm2, Cpe, Ubald2, Tpm4, Tuba1b, Snrpa1, Atp5mc3, Wdr3, Ube2d3, Prdx1, Opcml, Mapt, Rpl31-ps12, Zmynd8, Fkbp1b, Npcd,
Hdac2, Pfdn6, Fth1, Ywhag, Vapa, Mtmr6, Cnot2, Cebpz, Aldh1a1, Tcf4, Add2, Apoe, Dnaja1, Vps52, G3bp2, Snora81, Rph3a, Rpl30, Arfgap2, Bbln, Cmas, Sema4f, Prmt1, Speg, Rpl34,
Stx6, Dstn, Ttll1, Puf60, Ctsb, Atxn7l3, Mkks, Dazap2, Txnip, Fam217b, Fam174a, Samd4, Akap7, Arf2, Rpl28, Cyc1, Ahsa2, C1d, Ssx2ip, Mknk2, Nr4a2, Stmn3, Ccdc28a, Tgoln2, Atp6v0d1,
Dnajc5, Rab33a, Ywhaq, Aco1, Pop5, Tnks2, Snrpf, Rnf7, Rn18s, Rspo3, Ap1ar, Kdelr3, Sf3b2, Rpl10, Atxn10, Rnf11, Itpka, Maged1, Npdc1, Pcmtd2, 2410004B18Rik, Ndufs6, Ppm1b, Tshz1, Iqschfp,
Snrpg, Rps6, Psmd11, Eif4g2, Naa35, Rps6-ps4, Kcnj3, Atad3a, Cinp, Igf2, Hp1bp3, Txn1, Csnk2a2, R3hdm1, Negr1, Vti1b, Vamp2, Hmgb1, Slmap, Atl1, Mkrn1, Snx6, Atp6ap2, Bmi1, Golga7,
Anxa4, Srsf7, Acly, Laptm4b, Rgs4, Tm2d2, Flot1, Hnrnph2, Rbx1, Tafa2, Fam120a, Farsb, Rps5, Grpel1, Slc6a6, Zbtb18, Slc25a4, Ctxn1, Dtymk, Nap1l5, Wdr26, Tomm20, Nrep, Cdipt, Zfand5,
Tuba1a, Exosc7, Rps27a, Acat1, Zfr, Arglu1, Slc20a1, Zfand6, Prmt8, Pgrmc1, Rps21, Rpl27a, Sarnp, Ahcyl1, Srp54c, Ngef, Abracl, Nop53, Mfsd6, Rnf19a, Pamr1, Slc25a14, Txndc9, Ly6e, Atp6v1g1,
Cnp, Ndufb2, S100a11, Smndc1, Khdrbs1, Prxl2c, Mtmr7, Trip6, Cep19, Rpl23a, Lin7a, Rps13-ps5, Hdhd2, Tex10, Ddx6, Rabgef1, LOC100044627, LOC100503721, Mrps33, Ell2, Sdha, Rps7, Rpn1, Mrpl22, Armc1,
Zbtb4, Mast3, Tnfsf13, Stmn4, Cryz, Rnf227, Rrs1, Septin6, Gabra4, 4933431E20Rik, Ap3m2, Rapgef4, Maf1, Cbr3, Tmem178, Alcam, Kat2a, Satb2, Ergic1, Zfp148, Smim14, Cdk7, Fam32a, Nhp2, Tmem191,
Akirin1, Rps15a, Aggf1, Impa1, Slc25a3, Rab2a, Pfn2, Tppp, Rilpl1, Nono, A130040M12Rik, Cntn1, Rybp, Csnk1e, Wdr82, Sgtb, Ttll7, Vasn, Phactr1, Cfl2, Enpp2, Hacd1, Ube2g1, Tmem147, Mlf2,
Fastkd2, Rbm3, Resp18, Trappc3, Gabbr1, Hnrnpr, Pigq, Cks1b, Prkcb, Srsf3, Leprotl1, Rfk, Atxn7l3b, Scarb2, Hsd17b11, Tubb5, Prkaca, Sbk1, Rps10, Pik3r4, Rpl5, Polr2b, Smyd2, Rit2, Gm2769,
Foxo3, Stt3b, BC046404, Mien1, Rpl35a, Map4, Ppp2ca, Ston1, Dbp, U2af1, Egr2, Rnf157, Pik3r1, Rpl13, Ubb, Lamp5, Aamp, Neurod6, Ctbp2, Kctd17, Pcdhb9, Wipf1, Gm10335, Uqcrc2, Lynx1,
Blmh, Trp53bp1, Ralbp1, Gns, Slc25a12, GM20210, Sorl1, Aifm1, Ptprd, Cyria, Cldn12, C1qtnf12, Mpnd, Atp9a, Gpbp1, Naa20, Hspe1, Ube2d2a, Cisd1, Trim44, Slirp, Mpc2, Tle3, Ppp1r7, Dennd11,
Pcbp1, Nrgn, Prelid1, Sumo1, Atp5f1b, Syt4, Cdk17, Ttc9, Shisa4, Hnrnpk, Rab14, Rtraf, Papss1, Nlgn2, Bsdc1, Aldh9a1, Cdk5r1, Rpl39-ps1, Nup58, Bcas2, Aco2, Ccnd2, Atp6v1f, Entpd4, Prmt2,
Pdk1, Ola1, Fam241b, Inpp5f, Rps20, Nbdy, Camk2n1, Enoph1, Ndufb6, AI593442, Slc7a1, Rbbp7, Cct4, Becn1, Hsd17b12, Cplx1, Napa, Ccser2, Rasgrf1, Scn2a, Bcan, Rab11fip5, Timm17b, Oat, Olfm1,
Cds2, Gtf2h5, Ntm, Atp6v0c, Tnfaip1, Trim9, Prr13, Bok, Rcan2, Pomp, Mtarc2, Prkcz, Bccip, Fau, Rps9, Ppp5c, Sytl2, Ndufa1, Isca1, Ndufb11, Tspan7, Smad4, Atp5pb, Selenot, Clns1a,
Marchf5, Lipa, Tsr1, Smim30, Creb3, Rpl21, Cab39, LOC100046149, Urgcp, Arl3, Cox7a2l, Syt7, Eef1a1, Cox5b, Cap2, Atp6v0e2, Camk2n2, Fus, Bms1, Rsbn1, Zhx1, Vdac2, Gar1, Myl12b, Selenom,
Lingo1, Txndc17, Glrb, Gpm6b, Rnf187, Ptpa, Apod, Sod1, Gabrb3, Frrs1l, Rpl18a, Lpgat1, Ppa1, Ubc, Nup62, Bud31, Vdac1, Zfand3, Cfap20, Dusp7, Arf6, Fdft1, Kcnk1, Uba2, Dynlt3,
Gng10, Atl3, Ywhab, Cryab, Gm6644, Sgpp2, Taf13, Brd9, Usp10, Gstt1, Rnf145, Btg1, Nuak1, Rtn3, Arl8b, Med28, Ndufb4c, Hnrnpul1, Sema7a, Man2c1, Eno1b, Sfpq, Prkar1b, Vdac3, Gnb2,
Myg1, Glyr1, Ptdss1, Grk6, H1f0, Stx1a, Snrpb, Zfp467, Smarcd2, Snx16, Sumo3, Ddt, Hnrnpm, Prpf19, Prxl2b, Glrx3, Msi2, Ttc3, Got1, Gpn1, Tra2a, Ctnnb1, Chl1, Cpsf3, Incenp,
Rps15, Nucks1, Dpp10, Smarce1, Armcx3, Nell1, Adcy2, Sec61b, H2bc21, Celf1, Hipk3, Ddx5, Eid1, Gstm5, Wnk1, Septin4, Cdc42, Babam1, Pcyox1, Wasf1, Pxylp1, Eif5a, Bub3, Nbr1, Ift27,
Uqcrb, Tamalin, Cnn3, Gm19579, Gas7, Itm2c, Ammecr1l, Nefl, Pttg1, Rpl23, Zfp526, Pam16, Pgbd5, Rac1, Tbca, GM19420, C1qtnf4, Idh3b, Gng4, Jpt1, Slc25a39, Sh3bp5, Rbbp4, Gnl3l, Rab5if,
GM3601, Usp32, Map7d2, Armc8, Hdac9, Cbx4, Atp6v1d, Rps4l, Lancl1, Zic1, Rgs7, Ramp1, Cope, Socs5, Sv2a, Tle1, Grsf1, Akr1b1, Klhl22, Syt16, Mef2c, Bnip3, Zc3h15, Rnf144b, Ppia,
Gm5805, Morf4l1, Srrm2, Psip1, Mtpn, Mrpl51, Opa1, Tmem178b, Tpm2, Mat2b, Foxc1, Bap1, Ddx39a, Ptpn11, Lhx8, Abcd3, Otub1, 5730409E04Rik, S100a10, Vmp1, Slc30a9, Rpl41, Elp2, Uqcc2, Ndufs8,
Nr1d2, Lasp1, Mapk14, Tnk2, Cdc42se2, Zfp771, Pou6f1, Stxbp1, Mrpl48, Adgra1, Rbfox3, D4Ucla1, Cdc50a, Sirt3, Akr1a1, Nkiras1, Derl1, Fam13b, Shoc2, Psmd6, Gm12481, Tpd52l2, Hbs1l, Nadk, Hdac11,
Prkacb, Itm2b, Tasp1, Fbxo33, Rab7, Supt5, Egr3, E430014B02Rik, Tsc22d1, Pnet-ps, Fmod, Dctn3, Dpy19l1, Rps3a1, Sharpin, Macrod1, Gapdh, Bc1, Chchd6, Twf2, Sumo2, Tkt, Ppp2r5e, Ptgds, Polr2c,
Arhgap26, Wdr45b, Ntrk2, Idi1, Rpsa, Rps8, Nr2f1, Stx1b, Lrrtm1, Pqbp1, Tmsb10, Vamp3, Gpt2, Rpl8, Tpt1-ps3, Xbp1, Dmac1, P4htm, Rpl36, Chmp4b, Atmin, Dlg1, Slc6a20a, Ddx1, Vsnl1,
2900026A02Rik, Hras, Urod, Rabl6, Ddit4l, Nr4a1, Gsk3b, Tma7, Bhlhe40, Pgap4, Mrpl9, Rps12, 2900097C17RIK, Arih2, Trappc6b, Rab6a, Actr1b, Tnnc1, Gpr4, Gpr85, Bnip3l, Rps25, Id2, Tecr, Frmd4b,
Rps4x, Arpc5l, Prdx2, Spcs3, Rnf26, Arl1, Nap1l4, Sdhb, Rnf14, Scn1a, Dnal1, Ndufa9, Ptma, Cnep1r1, Fabp3, Rnf146, Gdi1, Smim7, Ppm1m, Hnrnpdl, Dnajc8, Atp2b2, Akirin2, Rufy3, Aimp1,
Rab11b, Cbfa2t2, Gabarapl1, Tbc1d10b, Snhg8, Mtmr4, Mrpl44, Wsb2, Calm3, Zfp365, Tsr2, Myl4, Acsl5, Ifi35, Ints5, Ppil3, Btbd10, Socs2, Mapre2, Ublcp1, Epas1, Kcnj9, Use1, Pex14, Gria3,
Nedd4, Fgf12, Sf3b5, Rpl18, Cbx6, Ddx39b, Phldb2, Rnps1, Zbed6, Klhdc3, Hacd3, Pim3, Cacnb3, Scyl1, Rpl7, Prpf6, Rab3a, Hars1, Gtpbp4, Dpm1, Dusp1, Spcs1, Tspyl4, Ric8a, Rps19,
Morf4l1-ps1, Lpcat1, Gm2710, Prnp, Aktip, Gm5526, Nrcam, Sh3d19, Kif5a, Atp1b1, Jdp2, Sphk1, Tmed2, B230217C12Rik, Iars1, Ranbp1, Ado, H2-Aa, Ubl3, Flcn, Rbm7, Supt4b, Camkk2, Cracdl, Abcf1,
Dcaf6, Herpud1, Rpl29, Kxd1, Atp5f1a, Tubb3, Jund, Fosl2, Ccl27a, Mtmr9, Epha4, Sf1, Rbm10, Ldhb, Tmem130, Paics, Ttc9b, Arpp19, Rnf6, Rtf1, Srp14, Ndufa7, Ccdc28b, Eef1d, Rpl24,
Nme2, Luc7l3, Pawr, Phf5a, Hnrnpc, Minpp1, Skic8, C1qbp, Rplp2, Dhx15, Tmem64, Abhd16a, Ndufa6, Flywch1, Gnas, Cntd1, Cnn2, Kcnc1, Alx3, Pfdn2, Sult1a1, Nanp, Zfp385b, Cox4i1, Myo5a,
Nr4a3, Rps11, Fam76a, Skp1, Smc1a, Dync1i1, Cd81, Fbxw7, Hapstr1, Cibar1, Cdc27, Rabep2, Abi2, Csde1, Ndn, Gnb5, Ndufs2, Pafah1b1, Basp1, Gatd3a, Btbd1, Fcf1, Uap1, Eno2, Pgk1,
Tuba4a, Nptn, Hnrnpf, Cfl1, Drg1, Csnk1d, Acp1, Arhgef25, Pou3f3, Vcf1, Ndufc1, Clic4, Slc35a2, Mgrn1, Timm10, Psmb5, Mcl1, Golga2, Ywhah, Raf1, Prkar1a, Ppp1cb, Sae1, Csnk1a1, Ube2l3,
Gpx4, Grm3, C330006P03Rik, Dgkz, Sik3, Ran, Map2k7, Rplp0, Rpl17, Ank, Kalrn, Isca2, Abhd14b, Pink1, Sh3bgrl, Cltb, Eif1, Ccng2, Bloc1s4, Dvl1, Cox6c, Plcl2, Rpl6, Cox5a, Igfbp2,
Iscu, Ctnna1, Psmc2, Fam3c, Rpl12, Apex1, B630006N21Rik, Jph4, Rnf112, Ube2g2, Csnk2a1, Fnta, Ggct, Lzts3, Ccm2, Rpl22, Ssbp1, Snu13, Eef1akmt1, Flot2, Serinc3, Rusc1, Mrpl3, Ptpn2, Txnl1,
Morf4l2, Zcrb1, Slc38a2, Snrpn, Peg3, Calb1, Kifap3, Arf3, Ewsr1, Foxd1, Kbtbd11, Pcmt1, Spred1, Suds3, Ccdc85b, Mtmr11, Fdx1, Hnrnpu, Snhg6, Eef2, Pknox2, Smarca2, Mat2a, Kif5c, Umad1,
Thrap3, Nudt16l1, Prpf8, Dctn6, Adgrb3, Rpl17-ps9, Ppp2r2c, Kctd3, Syt1, Elof1, Rpl14, Ybx1, B130021B11Rik, Dhx30, Ythdf1, Map2k4, Atg3, Msl1, Snrpd3, Fam168b, Eid2, Cnbp, Pdap1, Tomm7, Tubb4b,
Ddx47, Map1lc3a, Ptp4a1, Mdh1, Cadps2, Eif4h, Rab39b, Hmgn1, Chn1, Slc22a8, Ttl, Fscn1, Gja1, Anxa3, Napb, Polr1d, Nkain2, Ift122, Crk, Ptpn3, H1f2, Adk, Rab6b, Clvs1, Ctps1,
Btbd8, Sec24c, Hcfc1r1, Aasdh, Snrnp40, Rplp1, Mdh2, Ctsl, LOC100504949, Nutf2-ps1, Ppp1r9a, Qdpr, Nefm, Hax1, Usp39, Myl9, Tceal9, Ndufa12, Tm7sf2, Tceal3, Atp5f1c, Bmp4, Ywhae, Slc13a3, Egr1,
Rpl38, Eif3i, Golph3, Slc25a5, Fbxw11, Crls1, Dhrs7, Sh3gl3, Cers5, Arl2bp, Psmb4, Plpbp, Arf1, Eif3g, Rab5a, Sult4a1, Nfx1, Crebbp, Ndufs3, H2-T23, Gda, Pja1, Oaz1, Sqle, Dctn1,
Snurf, Rims1, Anp32e, Itfg1, Cbx3, Vps29, Diras2, Ndrg4, Cdc42ep3, Cnr1, Map2k1, Amd1, Tm9sf2, Ube2b, Brd4, BC031181, Rhob, Prkar2b, Cops6, Trmt112, Cox17, Cpeb2, Itpr1, Kifbp, Dennd5b,
Naxe, Hnrnpa3, Gm10269, Rpl34-ps1, Atp2a2, Kdm2b, Spag9, Serbp1, Rps24, Snca, Igbp1, Srsf1, Jakmip1, Hprt1, Krt12, Haghl, Ccni, Mtch1, Zmat3, Oxct1, Chmp5, Paip2, Mrps15, Epc2, Mb21d2,
Aifm3, Ctu2, Iftap, Fkbp5, Gm4354, Pten, Sod2, Rims2, Sh2d5, Gfra2, Ubb-ps, Homer1, Hmgcs1, Clstn1, Rsrc2, Elavl2, Ptges3, Calm1, Bod1, Zfp91, Rpl27, Arl6ip1, Ufc1, Pcsk2, Thy1,
Dhx9, Ghitm, Dck, Arhgap21, Idh3g, Snx17, Atrnl1, Rpl26, Grm5, Aldh7a1, Serp1, Ing1, Zfp622, Snn, Bex1, Rexo4, Kcmf1, Ube2f, Nr3c1, Arhgef4, Ttc13, Hsp90aa1, Serf2, Pld3, Zwint,
Capzb, Cxcl1, Polr1h, Taldo1, Larp6, Kcnf1, Xpo7, Pak1, Dusp3, Spred2, LOC544737, Sesn1, Ndufaf2, Hs2st1, Tsn, Vamp1, Slc13a4, Srpk2, Nckap1, Samm50, Socs7, Rpl31, Rtn4, Atf2, Evl,
Arxes2, Serinc1, Cox7a2, Pcnp, Glo1, Cdk2ap1, Ik, Ppp1ca, Stmn1, RAB1, Pitpnm1, Rps29, Syne1, Arpc2, Klhdc2, Atp6v1c1, Mff, Nudt4, Calm2, Gstp1, Lin7b, Nipsnap1, Slc9a6, Tmem109, Vtn,
Togaram1, Actb, Ndufs7, Mbnl2, Nit1

Gene set: fluoxetine mus musculus gpl1261 gse35761 chdir
Study: GSE35761
